# LJP006 HCC515 24H-selumetinib-3.33

Organism: Homo sapiens
Source: Enrichr library LINCS L1000 Chem Pert
Set type: genes differentially expressed after treatment with a drug or compound
Resource: https://clue.io/

Up-regulated or higher (79):
- ABLIM1 (actin binding LIM protein 1)
- ACKR3 (atypical chemokine receptor 3)
- ADGRG1 (adhesion G protein-coupled receptor G1)
- ADIRF (adipogenesis regulatory factor)
- AGT (angiotensinogen)
- AKR1C1 (aldo-keto reductase family 1 member C1)
- AKR1C2 (aldo-keto reductase family 1 member C2)
- AKR1C3 (aldo-keto reductase family 1 member C3)
- ANG (angiogenin)
- ANXA4 (annexin A4)
- ATP2B4 (ATPase plasma membrane Ca2+ transporting 4)
- ATP9A (ATPase phospholipid transporting 9A)
- BEX4 (brain expressed X-linked 4)
- BST2 (bone marrow stromal cell antigen 2)
- C3 (complement C3)
- CAPN1 (calpain 1)
- CCDC92 (coiled-coil domain containing 92)
- CES1 (carboxylesterase 1)
- CFB (complement factor B)
- COL11A1 (collagen type XI alpha 1 chain)
- CRYBG1 (crystallin beta-gamma domain containing 1)
- CXCR4 (C-X-C motif chemokine receptor 4)
- CYP4B1 (cytochrome P450 family 4 subfamily B member 1)
- FGA (fibrinogen alpha chain)
- FGB (fibrinogen beta chain)
- FGG (fibrinogen gamma chain)
- FXYD3 (FXYD domain containing ion transport regulator 3)
- GLS (glutaminase)
- GPX2 (glutathione peroxidase 2)
- GSTA1 (glutathione S-transferase alpha 1)
- HEBP2 (heme binding protein 2)
- HMGCS1 (3-hydroxy-3-methylglutaryl-CoA synthase 1)
- HMOX1 (heme oxygenase 1)
- HSD17B4 (hydroxysteroid 17-beta dehydrogenase 4)
- IDH1 (isocitrate dehydrogenase (NADP(+)) 1)
- MAGED2 (MAGE family member D2)
- MFAP5 (microfibril associated protein 5)
- MGST3 (microsomal glutathione S-transferase 3)
- MSMO1 (methylsterol monooxygenase 1)
- MTMR11 (myotubularin related protein 11)
- MUC1 (mucin 1, cell surface associated)
- MVP (major vault protein)
- MXRA5 (matrix remodeling associated 5)
- MYL9 (myosin light chain 9)
- MYO6 (myosin VI)
- NEAT1 (nuclear paraspeckle assembly transcript 1)
- NFE2L1 (NFE2 like bZIP transcription factor 1)
- NPIPB3 (nuclear pore complex interacting protein family member B3)
- NUPR1 (nuclear protein 1, transcriptional regulator)
- PAPSS2 (3'-phosphoadenosine 5'-phosphosulfate synthase 2)
- PDCD4 (programmed cell death 4)
- PIEZO2 (piezo type mechanosensitive ion channel component 2)
- PIK3R3 (phosphoinositide-3-kinase regulatory subunit 3)
- PIR (pirin)
- PLAAT3 (phospholipase A and acyltransferase 3)
- PLAC8 (placenta associated 8)
- PLIN2 (perilipin 2)
- PPL (periplakin)
- PTGIS (prostaglandin I2 synthase)
- QPRT (quinolinate phosphoribosyltransferase)
- RBKS (ribokinase)
- RETREG1 (reticulophagy regulator 1)
- RNASE4 (ribonuclease A family member 4)
- RPS4Y1 (ribosomal protein S4 Y-linked 1)
- S100A14 (S100 calcium binding protein A14)
- SCD (stearoyl-CoA desaturase)
- SCNN1A (sodium channel epithelial 1 subunit alpha)
- SH3YL1 (SH3 and SYLF domain containing 1)
- SNX11 (sorting nexin 11)
- SPINT2 (serine peptidase inhibitor, Kunitz type 2)
- SQLE (squalene epoxidase)
- SULT1A1 (sulfotransferase family 1A member 1)
- SYBU (syntabulin)
- TIMP3 (TIMP metallopeptidase inhibitor 3)
- TNFAIP8 (TNF alpha induced protein 8)
- TUSC3 (tumor suppressor candidate 3)
- UCP2 (uncoupling protein 2)
- UGDH (UDP-glucose 6-dehydrogenase)
- VDAC1 (voltage dependent anion channel 1)

Down-regulated or lower (67):
ALDH1A2, APOBEC3B, ARG1, ASPM, CCL2, CCN1, CCND1, CDC20, CDK1, CENPE, CENPU, CHI3L1, CKS2, COL3A1, CTNNAL1, CXCL1, CXCL8, DBF4, DCK, DKK1, DUSP4, DUSP5, DUSP6, EGR2, EIF5A,
ETV1, ETV5, FOSL1, G0S2, GAL, GATA2, GEM, GLIPR1, HMGA1, HOPX, IER3, IFI16, IGHM, KIF20A, LTF, MAD2L1, MAFF, MMP9, MSX1, NETO2, NIBAN1, NPY1R, NUSAP1, OLFM1, PBK,
PCDH9, PCLAF, PPID, PRKACB, RGS5, RRM2, SATB2, SH2B3, SIK1, SOX9, SPINK2, SPRY2, SUB1, SUV39H1, TMEM158, TPBG, UBE2S
